Perturbed factor: ETV4 (DataSet_01_356)
Organism: Homo sapiens
Source: KnockTF
Method: differential expression after knockdown or knockout of a transcription factor or cofactor; direction is not given

Most changed genes, in the source's order (500):
MMP13, CADM2, FAM111B, LXN, DEFB103A, SFTA1P, NAV3, LINC00472, VLDLR, CEACAM6, NPTX1, EGLN3, IL33, CEMIP, DAW1, SAMSN1, BIRC3, MMP10, KLF3-AS1, CLDN22, NTS, ANKRD1, SERPINI1, ZBED2, TCN1,
IL13RA2, NEBL, GDF15, CYP24A1, SCEL, S100P, CASP1, COL2A1, ADCYAP1, CHI3L2, ALDH2, BRIP1, OR2L13, MIR9-2HG, TFF3, SH2D1A, COL8A2, DACH1, RHOH, C1S, KRT34, MPP4, LINGO2, SHC2, HAO1,
ABCG1, TFF2, CPAMD8, IL23A, RELN, LUM, PLK5, ZPLD1, ABCA13, CEACAM5, F2R, BMP3, REG4, HTR2B, GSG1, CSF1R, TRIQK, TMEM40, DTL, LCN6, HPGD, TFPI2, CPED1, TMTC1, LOC401097,
MCM10, CCK, TSPOAP1, BMP2, STS, IL1R2, ETV4, ST6GALNAC5, PPFIA4, PPP1R14C, TNFRSF11B, DDIT4, JPH1, CD274, RDH10, TYMS, SNAPC1, PP2D1, TFF1, SLC40A1, MMP1, SERPINB2, CP, ANKRD22, SLC1A3,
CDH12, DDAH1, NPY, CTNNAL1, C8orf34, DSCC1, LRRC31, CHST6, IL6, CHRM3, ARMC12, ARNT2, NKX3-2, C1R, N4BP2, ESCO2, STON1, TP53INP1, KBTBD8, CTSF, MYPN, FBXW10, SMIM14, AOX1, IFITM1,
COL21A1, NTNG2, RLN2, G0S2, SNHG10, POU2F2, AGR2, SLC39A8, PLEKHH2, LUZP2, RFX6, HEY1, JDP2, GFOD1, FLJ22536, CCNG2, FGF1, TMEM240, RGS7, AKAP5, MACROD2, POLE2, TMEM200A, ANGPTL4, MKX,
NECAB2, THSD7A, SLAMF7, ERP27, CLTRN, RRM2, KRT20, TMPRSS3, ALK, CLUL1, TNFAIP3, LINC00597, EPHA7, CSPG5, ADCY10, NOX5, GBP7, C5, IGSF9B, FGF20, ARHGDIB, RIPOR2, PLSCR4, CCN5, CCL20,
E2F8, RNASE4, ATP8A2, EFEMP1, STK32A, FBXW10B, HHIPL2, SCN10A, FRZB, GPR176, DAPP1, CLSPN, CHAC2, TENM4, SEL1L, DDIAS, IFI27, ABCC9, GREM1, TSHZ3, PRIM1, DNAJB9, MACC1, REEP2, FJX1,
GSDMC, ATAD5, IL1RAPL1, MAP7D3, ITGA1, TMT1A, MORN5, RRM1, FGB, FAS, WIPI1, TYMSOS, SIPA1L2, IL24, SERP1, GPR87, SLCO1B1, SEMA6D, MIA3, KCNJ2, SHISA3, CAPN8, MCM7, HIVEP2, LRP1B,
CDCA7, ADAMTS6, NDRG1, KCNE4, LOC401052, FAM131B, SLC12A2, FST, LOC440900, SPAG1, DMGDH, FAM20A, HSPB8, SPARC, GINS1, FSD1L, IL31RA, NNMT, MX1, GPX2, H4C1, MST1, SUV39H2, CADPS2, ODAD4,
KCNE3, TGM2, SCUBE3, IMMP2L, TRIM36, UTS2, TLL1, BEST3, S1PR1, RIPPLY3, AHNAK2, GCNT1, TMEM204, ETV1, C5orf15, UHRF1, AMOTL1, MAL2, MEX3B, MYORG, WDHD1, KCNN4, HAPLN1, ERRFI1, CLU,
LPXN, CDC7, SMAD9, EHD3, PLSCR2, PALM, DLEU2, ATAD2, RASD1, NFKBIZ, VDR, COA5, NIM1K, IRF9, GGCT, COPZ2, COL9A3, RLN1, NPR3, NUAK2, DYNLRB2, ST7-AS1, RIMKLA, ADAMTS1, SLC2A12,
SLITRK6, TNFSF4, THBD, EID3, JAKMIP2, LEMD1, KRTAP1-5, EDNRA, NUPR1, TASP1, LIMA1, UPK3A, HSD3B1, PARP1, SHC4, RARRES1, SLC37A2, TRIM6, MAK, NEIL3, ICAM2, PBXIP1, PLEKHG1, CPA4, GBP1,
PCDHGA3, ATG5, MAL, CREBRF, MICAL2, NTF4, RMI2, PHACTR3, LOC100126784, IFNGR1, SERPINE1, TRPV4, NEXN, FGF5, CAV1, LOC348751, SKP2, MIXL1, TACC1, PLA2G7, SRPX2, NAB1, SYT17, CENPU, TSPEAR-AS1,
ISG20, SHC3, TNFSF12, CALB2, SPRYD4, PDCD1LG2, SCARA5, GMNN, RAD51, CREG2, CCDC80, DIAPH2, POLR2K, HEYL, CDKL5, CEP78, DLC1, PRKD1, KIAA0319, PDGFRL, KRT80, KLF12, NR2F1, HGF, BAALC-AS2,
CHADL, SYT1, DDIT3, SEMA5A, SLC30A1, CDT1, MLYCD, ITGA7, GKN2, MCM4, TBX4, PKP1, DEPP1, SLN, FAM167A, MATN3, PSG6, LRRC56, CYP26A1, SLC26A10P, CLDN11, GNG7, TLE2, ACTL8, YPEL2,
ZNF248, HERPUD1, SULF1, VWC2L, PKDREJ, RBL1, CBS, PEG10, PLA1A, KPNA2, MBL2, SLC66A3, YPEL4, GLDN, TLR2, NPY1R, ASGR1, CSF3, OTUB2, SPC25, SELENOM, ZNF541, FLJ42627, N4BP2L1, ZNF367,
SQOR, P2RY1, OTULINL, LOX, MT1B, FNDC4, KRT75, CNTNAP2, GPRIN2, PDE10A, C1QTNF3, DIAPH3, RTL5, SYCP2, SGK1, CDCA5, PTGFR, SPINK5, CHEK1, DCAKD, SHISA2, CENPP, KLF9, LOXL3, TNFSF15,
ABCA17P, FES, PODXL, ULBP1, ANKRD45, ERCC6L, FOLH1, MMP11, IL12A, RAD51AP1, NCAPG, TMEM59L, KLHL24, UBE2Q2, MCOLN2, ADGRF4, FIGNL1, PPP1R1B, NUDT9P1, HOXC5, GNA14, SNAI3-AS1, PHYHIP, NUP205, MND1,
SLC1A1, GBA2, KDM7A, CCDC40, LANCL3, OAS1, PI3, TRIM2, FCGRT, MAGED4B, IQGAP2, VNN1, PIK3IP1, TK1, WNT9A, DIO2, BRCA2, ACSS1, CDK5R1, KLHL11, SKAP1, HASPIN, CST6, CCN1, CCDC169
